Gene set: CPC015 A375 6H-alfuzosin hydrochloride-10.0
Species: Homo sapiens
Database: Enrichr library LINCS L1000 Chem Pert
Set type: genes differentially expressed after treatment with a drug or compound
Resource: https://clue.io/

Up-regulated or higher (35):
INO80B, LSM14A, PTMA, NRG1, CALU, CALM1, PODXL, ZNF821, DTNA, LAX1, NQO2, ITFG2, SERPINB3, ZNF83, SOD2, KIF5B, SPICE1, SRC, PRPF4, CALY, HAVCR1, NR0B1, AGL, USP22, NR0B2,
ASPN, NOX4, SIGLEC8, BCKDHB, TRAM2, LAG3, RIMS2, OAT, SPINK2, JAG1

Down-regulated or lower (24):
WNT6, CTF1, HEMK1, CCP110, LY75, APOC4, AKR1C1, ALDH6A1, STX1A, ATAD2, ATP7A, CDKN1A, ATP9A, ARPP19, C11orf71, IGHM, TACC2, PKLR, CRTAP, CD7, ATP6V0C, HSPH1, HCG4B, PRCP
